Organism: Homo sapiens
Source: Enrichr library LINCS L1000 Chem Pert
Set type: genes differentially expressed after treatment with a drug or compound
Resource: https://clue.io/

Up-regulated or higher (24):
PPIA IL6ST PPFIBP2 APEH PTK2B EDA APOE ATP5MJ COCH HSPH1 TCF12 CCHCR1 ARHGAP26 PRKCI KXD1 RFC2 ZWINT POU5F1P4 ATP6V0E1 IL16 ITGBL1 CYP2R1 PKIG XK

Down-regulated or lower (7):
CAPRIN2, ACO2, DRD3, APAF1, NPAS1, OR10J1, HLA-DRA

Gene list: CPC006 VCAP 24H-minoxidil-10.0
